Organism: Homo sapiens
Source: Harmonizome dataset LINCS L1000 CMAP CRISPR Knockout Consensus Signatures
Set type: gene perturbation
Association: gene-gene associations by differential expression of gene A following perturbation of gene B
Measurement: gene expression by L1000 assay

Increased expression (250):
OLFM4, NFATC3, RPS4Y1, DES, EPHB2, REG3A, CDC20, PRDX2, DACH1, NES, REG1B, JCHAIN, ENO2, REG1A, DEFA6, CHEK2, DEFA5, PRUNE2, ACTC1, PCSK1, ACTA1, HMGB1, KANK2, PRKCB, SRGN,
DHRS11, CLCA1, COL6A2, PSIP1, H1-0, PLA2G2A, TMEM158, TNNC2, CASP10, MMP3, ALDH1A2, LEF1, UGT2B17, SLC6A8, HMGB2, C1R, FHL1, NPTX2, SMTN, NUSAP1, BIRC5, SFRP1, SUB1, OLFM1, PSRC1,
DLGAP5, FABP1, NFKBIE, KIF15, IL13RA2, ADCY3, TMEM38B, DMBT1, CTSG, KDM5D, TRMT5, FABP7, RAPSN, ARID4A, GPM6B, MSL1, ANO10, CDC25B, SIRT3, SLC37A4, IFITM1, JADE2, CPB1, HMBS, LCN2,
TNC, DUOX2, TAF15, MYH2, CDK19, PRKDC, BCL11B, SPAG5, TTN, EIF1AY, NELL2, MAZ, NBL1, DLK1, PBX1, SYNM, TATDN2, NUCKS1, CKM, FOXM1, KLHL41, NMU, EMILIN1, H1-10, SMARCD2,
NTS, MICU2, CCNF, GPSM2, IL11RA, THYN1, ELN, PLAT, TAL1, MCM6, ANXA6, ITGAE, TACC3, FRZB, TSPAN7, MMP12, KRT20, FCGBP, FLNA, LYZ, MAP2K6, PPP3CB, PRSS3, RNF43, SI,
OIP5, ELOVL6, CD209, PCK2, GSTT1, EEF1A2, TMX4, CARM1, SMARCA4, COL1A2, AKR7A2, AMD1, SRC, SLN, PGGHG, TFF1, NEK2, KIF20A, CHI3L1, ASNS, LBR, PITX2, TRAF5, ABCA5, EREG,
TRIM28, IFT74, GARS1, ACTN1, PDZK1IP1, ZNF589, CA3, TECR, KIF4A, CERK, RHOBTB3, SLC7A5, MFAP4, COQ8A, MCM5, HBB, MIS18A, FXYD6, IMPA2, KIF18B, MYOZ1, DBF4, TRPA1, RNF144A, CDC42,
LIG1, IGFBP4, RBM38, CIT, PKIG, PDLIM5, DCHS1, UBP1, COQ2, CDC45, L1TD1, MPHOSPH9, MYL2, MYOT, PDLIM3, POLE2, BACE2, CHRDL1, FOXF1, RXRA, SLC26A3, FKBP10, KLHL23, RPS6KC1, PRKCA,
CCNA2, MYL1, CKAP4, SLC7A1, NCAPH, CSRP3, ALDH9A1, MYLK, DCXR, CDH17, TIMELESS, HEPH, BRCA1, TMEM106B, FTO, SLC2A4RG, LMNB1, GTSE1, ARHGAP33, PI3, BCLAF1, DNM1, TADA2A, TBX3, NR1I2,
COG2, NUDT1, PYCR1, MUC13, PRAME, XK, LEPR, TPM3, GNPAT, ACTG2, PSPH, ASPM, CPA3, CDKN2C, RAD23B, ACTL6A, GLOD4, MAP3K4, TTC13, ENO3, RBM26, TSPAN4, HPF1, NIPSNAP2, ENOSF1

Decreased expression (250):
KRT7 SCGB2A1 TACSTD2 CLU KRT23 PLAAT3 IFI27 ADIRF PEG10 PERP GPRC5A AKR1C2 ANXA1 HMOX1 SAT1 TIMM22 MYOF FOLR1 DEFB1 CD55 ARHGAP29 TM4SF1 TRIM22 DSP SLPI
SGK1 CSTA AKR1C1 CYP4B1 CYB5A SFRP4 TNFSF10 MFAP5 KRT5 SCGB2A2 IFI44L BIK ATF3 SERPINB2 PLS3 CP SLC31A2 AMIGO2 GADD45A CAST ADI1 TRIM29 CX3CR1 DKK1 CDKN1A
HTRA1 TXN RAB9A EIF5A BBOX1 KRT18 RBMS1 KRT19 THBS2 ISG20 HOXB2 IFIT3 BTG1 IFIT1 H2BC5 SCGB1D2 CMAHP ABLIM1 SGCE PSCA CTSD NFKBIA AKR1C3 SWAP70 RALB
C3 DRAM1 EFHD1 LHFPL2 RELB KRT8 VTCN1 HSPA1A LGALS3BP BASP1 KRT17 SERPINA5 ADM COL10A1 CSRP2 RPS27L RAB11FIP1 CHST15 ENTPD3 LY96 PTHLH MVP DEPP1 GPR137B DTX4
RIN2 S100A2 UPK1B S100A14 HSPA6 CD59 TES PPA1 DIPK1A GABRP ALCAM TBC1D8 ECM2 KYNU HSPD1 RND3 ABHD4 LIMS1 HSPE1 FTH1 OSBPL9 IPO13 GRAMD2B TUFT1 IFI6
INHBA EIF5 H2AC6 PLAAT4 CXADR MX2 INHBB ATP6V1A AZGP1 PPL XIC OAS2 S100A11 REEP5 TLR4 SLC2A10 KLF6 EYA2 FNDC3B MBD2 MRPL18 PAPSS2 LEPROT SERPINA1 WFDC2
ASPN AHNAK2 BEX4 CEMIP RASSF2 EFNA1 MICAL2 CCNG2 THBD PPIF VAV3 TSPAN1 SP100 PLXNC1 GLRX LITAF ADAM10 ACOT13 CDH6 TNFRSF10B RABGGTB DAPK1 SLC34A2 CTBP2 ZMAT3
CLDN10 FOXO1 SLC30A1 ACAA1 MX1 RGS4 FLRT3 POLR2D PEG3 RSAD2 RIDA RTP4 PDGFRL RGS16 LGALS3 BHLHE41 NVL PXDN SERPINE1 PMAIP1 SLC1A3 RABGAP1L TMPRSS4 S100A10 ALDH8A1
CASP2 WWC1 SYT17 ATP6V1C1 NEU1 MIR22HG SH3GLB1 HBP1 KLK5 RAB8B CGA ABHD11 NCK1 OLFML2A TDRD12 ZNF91 DPP4 CAPN1 SLC15A2 GPNMB CHST7 PPP1R15A PPP2CB CD9 BCL2A1
IFNGR1 CPM EGFL6 ETNPPL EMP1 TNFSF4 MEG3 SOX4 ISG15 ASAP2 AHR CRIP1 COL11A1 LMBRD1 TRIM16 S100A9 EMX2 MET UCP2 SPATS2L KRT6A HSPB1 CD86 RAI14 RAB21

Gene set: VWA1
von Willebrand factor A domain containing 1. VWA1 belongs to the von Willebrand factor (VWF; MIM 613160) A (VWFA) domain superfamily of extracellular matrix proteins and appears to play a role in cartilage structure and function (Fitzgerald et al., 2002 [PubMed 12062410]).[supplied by OMIM, Nov 2010] (NCBI Entrez Gene Database, 64856)
Link: https://ncbi.nlm.nih.gov/gene/64856
